Organism: Homo sapiens
Source: Enrichr library RNAseq Automatic GEO Signatures Human
Set type: genes differentially expressed between conditions of a GEO RNA-seq study

Up-regulated or higher (250):
ACBD6 ACKR3 ACVR1 ADAMTS17 ADAMTS18 ADAMTS6 ADCY7 ADGRL2 ADPRH AJUBA AKAP12 AKAP5 AKT1 ANGEL2 ARHGDIG ARHGEF26 ARSB ARSJ ATF1 ATP13A2 ATP7B B3GALNT1 B4GALT1 BCAR1 BCL11A
BMP5 BMP7 BMPER BTF3L4 C1orf198 C5 CACNA2D1 CAD CADM4 CALR CCN1 CCN2 CCNJ CDH6 CELSR1 CEMIP2 CEP128 CERS6 CHMP1B2P CLCNKA CLIP2 CNIH2 CNTN1 CNTN5 CNTNAP3B
COL14A1 COL18A1 CRHBP CSRP2 CXCL14 CYP24A1 DACH1 DBN1 DCBLD1 DDX5 DENND2D DLC1 DMRT2 DPP10 DPP3 EFNA5 EML1 ENC1 EOGT FADS2 FBLIM1 FHOD3 FRMD6 GALNT10 GAPDH
GAS2L1 GCNT2 GDNF GLI2 GMPPB GOT2 GPC2 GPRIN1 GPX3 GRHL2 GVQW1 HEPH HES4 HLTF HMCN2 HOMER3 HPGD HS3ST5 HSD17B12 HSPB7 HYAL2 HYOU1 IGDCC3 IGFBP7 IRX1
ITGA9 ITGB5 KANK1 KCNMA1 KIAA1614 KIF26B KIRREL1 KTN1 L3MBTL4 LATS2 LDHA LIMD2 LLNLR-285B5.1 LMNB2 LRFN4 LRRC37A LTBP1 MAGT1 MAK16 MAML2 MANEA MASTL MCHR2 MFAP2 MMP10
MOB3B MPDZ MRC2 MSI2 MSRB3 MTOR MYH14 MYO19 NAB1 NCKAP5L NCS1 NETO2 NFATC2 NIPA2 NISCH NKAIN1 NOL4 NOTCH3 NOTUM NXPH2 PCDH7 PDGFD PDIA3 PDIA4 PDIA6
PFN2 PIGT PIGW PLD3 PLEKHG2 PLOD1 PMEPA1 PNMA1 PPP1R14B PRAG1 PRKD3 PTHLH PTPRD PTPRZ1 RAB39B RAD21 RASL11A RBM15B RBMS1 RCBTB2 RDH11 RHOBTB3 RND3 RNF212 RNF217
ROBO1 ROR1 RP11-119J18.1 RP11-2C24.9 RP11-73M18.2 RP4-765C7.2 RPRD1B RUNX1 RUNX1T1 RYR3 SBK1 SCAF8 SCHIP1 SDC2 SDSL SEMA3C SEPTIN5 SERPINH1 SERTAD4 SF3A1 SLC16A9 SLC2A3 SLC4A8 SLC6A8 SLC8A1
SLFN12 SLITRK6 SMAD7 SMIM10L1 SOX6 SPATS2 SPRY2 SPSB1 SPTBN2 SRF ST6GALNAC3 ST6GALNAC5 SYNPO2 TCF3 TEAD2 TES THBS1 TLE5 TLN2 TMEM132A TMEM200A TMEM237 TMX3 TNFRSF12A TNFRSF19
TNS3 TPM2 TRPS1 TSHZ2 TWSG1 UBE2J1 UGP2 UHRF1 VASN VGF VGLL4 WASF1 WLS WNT7B ZBTB40 ZFHX4 ZNF385B ZNF43 ZNF462 ZNF48 ZNF521 ZNF596 ZNF618 ZNF641 ZNF71

Down-regulated or lower (250):
ABCA5, ABCC6P1, AC104131.1, AC244489.1, ACSL5, ADAM8, ADHFE1, AHRR, AKR1C2, ALDH9A1, ANKRD46, ANOS1, APOB, APOBEC3C, APOBEC3F, ARL4D, ARRB1, ATOX1, ATP11C, ATP1A2, BCORL1, BEX2, BEX3, BLVRB, BST2,
BTG2, C1QTNF3-AMACR, CA5BP1, CALCOCO2, CAMLG, CAPS, CARD10, CCBE1, CCDC77, CCDC8, CD22, CD82, CDC42EP4, CDKN1C, CEBPA, CES5AP1, CFAP43, CHRNG, CITED4, CKMT1B, CLDN2, CLDN4, CLIC1, COQ8A, CPAMD8,
CREBRF, CRYL1, CSNK1D, CTD-2514C3.1, CYP2S1, CYP3A5, DBNDD2, DEDD2, DHRS3, DLG2, DMD, DOCK11, DTX4, EDNRA, EFNB1, EIF1AX, EIF1AXP1, EIF2S3, ENOX2, EPB41L1, EPB41L4B, ERCC5, ETS2, ETV4, FAM131B,
FAM156A, FAM199X, FAM8A1, FLVCR2, FZD7, GALT, GATA5, GATA6, GDF11, GEMIN8, GJA5, GKAP1, GNG12, GOLPH3L, GRAMD2A, GRB7, GSTM2, H2BW2, HEBP2, HERPUD1, HIC2, HLA-E, HS6ST2, HSBP1L1, IGFBP4,
IGIP, IGSF1, IL13RA1, INSR, IRS4, KCNE5, KCNK5, KIAA1143, KIF13B, KIF21A, KIZ, KLHL13, KLHL15, KLRF1, KRT81, LGALS8, LL0XNC01-240C2.1, LY6E, LYST, MBNL3, MCOLN2, MCRIP2P1, MERTK, MGLL, MOCS1,
MORC4, MORF4L2, MPPE1, MRE11, MTM1, MTMR1, MYCT1, MYO18A, MYO7A, N4BP2L1, NDRG2, NECTIN1, NR6A1, NUDT4, OCRL, OFD1, OR2A7, OSR1, OVOS2P, PDCD4, PDZD2, PGS1, PHF6, PHKA2, PJA1,
PLAC8, PLCB4, PLEKHF1, PLIN2, PNMA8B, PNRC1, POLA1, PRDX4, PRPS2, PSD4, PSMG2, PSPHP1, PSTPIP2, PTH2R, PUDP, RAB11FIP1P1, RAB40A, RAB9A, RAB9B, RADX, RALBP1, RGS10, RGS14, RHOBTB2, RMND5A,
RP11-213G2.3, RP11-722G7.1, RPL13P12, RPL22L1, RPS14, RPS4X, RPS6KA3, RUMY3, S100A4, SAT1, SEC31B, SECISBP2L, SESN1, SGPP1, SH3KBP1, SIGMAR1, SIN3B, SIRT5, SLC12A2, SLC16A12, SLC18A3, SLC23A2, SLC25A23, SLC25A27, SLC52A3,
SMARCA1, SMS, SOHLH2, SOX2, SP6, SQSTM1, SRPX2, SSC4D, STAG2, STAMBPL1, STARD5, STAT5A, STK26, STS, SUOX, TAB3, TBC1D17, TBC1D4, TCEAL1, TCEAL3, TCEAL4, TCEAL7, TCEAL8, TCEAL9, TCEANC,
TEX56P, TFE3, TMCO6, TMEM31, TMEM92, TMSB15B, TMSB4X, TNNT3, TRANK1, TRAPPC2, TRIM16, TRIM27, TRIM66, TRO, TRPV3, TRPV6, TSC22D4, TSPYL2, TXNIP, WDR19, WDR44, WHAMM, ZNF177, ZNF395, ZNF774

Set: Mrnaseq Huntington Ipsc-Derived Microvascular GSE97100 1
Study: GSE97100
